Set: GSE165647_6_v_4_cry2_mouse
Species: Mus musculus (genes given as human orthologs)
Database: Harmonizome dataset RummaGEO Gene Perturbation Signatures
Description: sample cry2 low density âx80x93 biological replicate mefs /variation stable overexpression c myc wt 150 cells/well mouse embryonic fibroblasts vs sample cry2 f428d low density âx80x93 biological replicate mefs /variation stable overexpression c myc 150 cells/well mouse embryonic fibroblasts (RummaGEO, )
Study: GSE165647
Link: https://rummageo.com/term-search?q=GSE165647
Set type: gene perturbation
Association: gene-gene perturbation associations by differential expression of genes across RNA-seq samples from NCBI GEO
Measurement: gene expression by RNA-seq

Increased expression (10):
- ABCC2 (ATP binding cassette subfamily C member 2)
- CATSPERQ (catsper channel auxiliary subunit theta)
- CRCT1 (cysteine rich C-terminal 1)
- DNAI1 (dynein axonemal intermediate chain 1)
- GRM3 (glutamate metabotropic receptor 3)
- LRRC31 (leucine rich repeat containing 31)
- MUC5B (mucin 5B, oligomeric mucus/gel-forming)
- NLGN1 (neuroligin 1)
- PLA2G4F (phospholipase A2 group IVF)
- RBM46 (RNA binding motif protein 46)
